Gene list: LJP007 A375 24H-AZ-628-10
Species: Homo sapiens
Database: Enrichr library LINCS L1000 Chem Pert
Set type: genes differentially expressed after treatment with a drug or compound
Resource: https://clue.io/

Up-regulated or higher (181):
ABCA8, ABLIM1, ACTA2, ACTG2, ADIRF, AHNAK2, ALDH3A2, ALDH3B1, ALDOA, ANXA4, APOD, ATP1A2, ATP1B1, BEX1, BEX4, BTBD3, BTG2, C14orf132, C1R, C1S, C3, CAPN3, CCND2, CDKN1C, CEACAM6,
CFB, CFD, CITED2, CKB, CNN1, COX5B, CP, CRYAB, CTSA, CYBA, CYFIP2, DBI, DECR1, DES, DGLUCY, DHRS1, DNAJB2, EFNA1, ELOB, EPHX1, ERBB2, ERBB3, FGFR3, FOXO4, FXYD3,
GABARAP, GLUL, GOLGA8B, GOLGA8H, GPNMB, GPX2, GPX4, GSN, GSTA4, GSTP1, H2AC6, H2BC5, HCFC1R1, HLA-E, HMGN3, IDH1, IFI6, IFITM1, IGFBP2, IGFBP6, IRF9, ISG15, ITPRID2, JUN, JUP,
KRT15, KRT19, LAGE3, LAMP2, LGALS3BP, LGR5, LIMK2, LMO2, LMOD1, LTBP1, LTF, MAF, MAGED1, MAGED2, MATN2, MEF2C, MEIS1, METRN, MFAP3L, MINDY1, MN1, MSRB2, MTSS1, MVP, MYH11,
MYL6B, MYLK, NCAM1, NDRG2, NEFH, NEU1, NHERF1, NIPSNAP1, NME3, NOTCH1, NPC2, NRCAM, NUPR1, OBSL1, OLFM4, OPHN1, ORAI3, OSBPL9, PAPSS1, PBXIP1, PDCD4, PHYH, PJA2, PLAAT4, PLAGL1,
PLEKHB1, PLSCR3, PLXND1, POLD4, PRAF2, PROM1, PSAP, PTN, PYGL, RABAC1, RAMP1, RETREG1, RRAD, SCCPDH, SCGB2A1, SCPEP1, SCRG1, SELENBP1, SELENOP, SERPINA3, SERPINA5, SLC24A3, SLC67A1, SLPI, SOX2,
SOX4, SPAG4, SPATA20, SSPN, ST6GALNAC2, STK38L, SULT1A1, SULT1A2, SVIL, SYT11, TAGLN, TAX1BP3, TCN1, TM7SF2, TMED10, TMEM131, TNNC1, TNNT1, TNS1, TPD52L1, TPM2, TRIM22, UCHL1, UCP2, VAT1,
WDR13, WDTC1, WFDC2, WIPI1, WSB1, YPEL5

Down-regulated or lower (131):
- RRS1 (regulator of ribosome synthesis 1)
- CDC6 (cell division cycle 6)
- YRDC (yrdC N6-threonylcarbamoyltransferase domain containing)
- YAP1 (Yes1 associated transcriptional regulator)
- EXO1 (exonuclease 1)
- IL13RA2 (interleukin 13 receptor subunit alpha 2)
- HJURP (Holliday junction recognition protein)
- WSB2 (WD repeat and SOCS box containing 2)
- FN1 (fibronectin 1)
- SLC20A1 (solute carrier family 20 member 1)
- CCND1 (cyclin D1)
- TMPO (thymopoietin)
- RFC3 (replication factor C subunit 3)
- TM4SF1 (transmembrane 4 L six family member 1)
- ITGB5 (integrin subunit beta 5)
- RRM2 (ribonucleotide reductase regulatory subunit M2)
- PAICS (phosphoribosylaminoimidazole carboxylase and phosphoribosylaminoimidazolesuccinocarboxamide synthase)
- EIF1AX (eukaryotic translation initiation factor 1A X-linked)
- SNRPA1 (small nuclear ribonucleoprotein polypeptide A')
- BCAR3 (BCAR3 adaptor protein, NSP family member)
- CDC42 (cell division cycle 42)
- SERBP1 (SERPINE1 mRNA binding protein 1)
- CDCA4 (cell division cycle associated 4)
- EFHD2 (EF-hand domain family member D2)
- GAL (galanin and GMAP prepropeptide)
- MCM10 (minichromosome maintenance 10 replication initiation factor)
- COL6A1 (collagen type VI alpha 1 chain)
- TNFRSF11B (TNF receptor superfamily member 11b)
- IER3 (immediate early response 3)
- PBK (PDZ binding kinase)
- TIPIN (TIMELESS interacting protein)
- PITPNC1 (phosphatidylinositol transfer protein cytoplasmic 1)
- NOLC1 (nucleolar and coiled-body phosphoprotein 1)
- FASN (fatty acid synthase)
- SLC16A1 (solute carrier family 16 member 1)
- UBA2 (ubiquitin like modifier activating enzyme 2)
- PRKACB (protein kinase cAMP-activated catalytic subunit beta)
- PCSK1 (proprotein convertase subtilisin/kexin type 1)
- RAD51 (RAD51 recombinase)
- FABP5 (fatty acid binding protein 5)
- GART (phosphoribosylglycinamide formyltransferase, phosphoribosylglycinamide synthetase, phosphoribosylaminoimidazole synthetase)
- CHORDC1 (cysteine and histidine rich domain containing 1)
- NBL1 (NBL1, DAN family BMP antagonist)
- DTL (denticleless E3 ubiquitin protein ligase adapter)
- MAK16 (MAK16 homolog)
- IGHM (immunoglobulin heavy constant mu)
- HMGA2 (high mobility group AT-hook 2)
- KLK5 (kallikrein related peptidase 5)
- UBE2C (ubiquitin conjugating enzyme E2 C)
- MYBL2 (MYB proto-oncogene like 2)
- PHLDA2 (pleckstrin homology like domain family A member 2)
- PHLDA1 (pleckstrin homology like domain family A member 1)
- HSPA8 (heat shock protein family A (Hsp70) member 8)
- HOXB7 (homeobox B7)
- ANP32E (acidic nuclear phosphoprotein 32 family member E)
- TMEM204 (transmembrane protein 204)
- MCM3 (minichromosome maintenance complex component 3)
- FEN1 (flap structure-specific endonuclease 1)
- DPH2 (diphthamide biosynthesis 2)
- TFRC (transferrin receptor)
- ALDH1A3 (aldehyde dehydrogenase 1 family member A3)
- ENOPH1 (enolase-phosphatase 1)
- NOP16 (NOP16 nucleolar protein)
- TUBB6 (tubulin beta 6 class V)
- MSH2 (mutS homolog 2)
- KRT18 (keratin 18)
- HELLS (helicase, lymphoid specific)
- CSGALNACT1 (chondroitin sulfate N-acetylgalactosaminyltransferase 1)
- CHEK1 (checkpoint kinase 1)
- COL4A1 (collagen type IV alpha 1 chain)
- SERPINB2 (serpin family B member 2)
- ARHGDIA (Rho GDP dissociation inhibitor alpha)
- MELK (maternal embryonic leucine zipper kinase)
- EIF5A (eukaryotic translation initiation factor 5A)
- SPRY4 (sprouty RTK signaling antagonist 4)
- TSR1 (TSR1 ribosome maturation factor)
- PDE2A (phosphodiesterase 2A)
- GTPBP4 (GTP binding protein 4)
- HSPH1 (heat shock protein family H (Hsp110) member 1)
- SMURF2 (SMAD specific E3 ubiquitin protein ligase 2)
- ATAD2 (ATPase family AAA domain containing 2)
- MICB (MHC class I polypeptide-related sequence B)
- SPRY2 (sprouty RTK signaling antagonist 2)
- UPP1 (uridine phosphorylase 1)
- MAFF (MAF bZIP transcription factor F)
- HEATR1 (HEAT repeat containing 1)
- BTG3 (BTG anti-proliferation factor 3)
- MCM4 (minichromosome maintenance complex component 4)
- CXCL1 (C-X-C motif chemokine ligand 1)
- EPHA2 (EPH receptor A2)
- TIMP3 (TIMP metallopeptidase inhibitor 3)
- CEMIP2 (cell migration inducing hyaluronidase 2)
- CCNE2 (cyclin E2)
- CCDC86 (coiled-coil domain containing 86)
- IFRD2 (interferon related developmental regulator 2)
- SYNCRIP (synaptotagmin binding cytoplasmic RNA interacting protein)
- NOL11 (nucleolar protein 11)
- SRM (spermidine synthase)
- CDC45 (cell division cycle 45)
- DEK (DEK proto-oncogene)
- TLR4 (toll like receptor 4)
- DUSP6 (dual specificity phosphatase 6)
- POLE2 (DNA polymerase epsilon 2, accessory subunit)
- RIOX2 (ribosomal oxygenase 2)
- BYSL (bystin like)
- WDR3 (WD repeat domain 3)
- ELK3 (ETS transcription factor ELK3)
- CXCL8 (C-X-C motif chemokine ligand 8)
- AGTR1 (angiotensin II receptor type 1)
- SLC43A3 (solute carrier family 43 member 3)
- DUSP4 (dual specificity phosphatase 4)
- FKBP11 (FKBP prolyl isomerase 11)
- MGLL (monoglyceride lipase)
- TRIP13 (thyroid hormone receptor interactor 13)
- FOSL1 (FOS like 1, AP-1 transcription factor subunit)
- DKK1 (dickkopf Wnt signaling pathway inhibitor 1)
- SLCO4A1 (solute carrier organic anion transporter family member 4A1)
- APOLD1 (apolipoprotein L domain containing 1)
- ETV4 (ETS variant transcription factor 4)
- STX1A (syntaxin 1A)
- SNX7 (sorting nexin 7)
- CDC25A (cell division cycle 25A)
- BIRC2 (baculoviral IAP repeat containing 2)
- TCL1A (TCL1 family AKT coactivator A)
- PPARG (peroxisome proliferator activated receptor gamma)
- LPL (lipoprotein lipase)
- EXOSC2 (exosome component 2)
- GINS2 (GINS complex subunit 2)
- MRTO4 (MRT4 homolog, ribosome maturation factor)
- IGFBP3 (insulin like growth factor binding protein 3)
- COL4A2 (collagen type IV alpha 2 chain)
